# GSE48812 4 V 6 SULFORAPHANE HUMAN

Organism: Homo sapiens
Source: Enrichr library RummaGEO DrugPerturbations 2025
Set type: genes differentially expressed after treatment with a drug or compound
Resource: https://rummageo.com/

Up-regulated or higher (1475):
AADAT, AAK1, AARS1, ABAT, ABCA2, ABCA3, ABCA7, ABCB6, ABCC4, ABCC5, ABCD1, ABHD11, ABHD12, ABHD2, ABHD4, ABHD6, ABI3, ACACA, ACAD10, ACADS, ACADSB, ACADVL, ACAP3, ACBD7, ACD,
ACER2, ACKR3, ACOT2, ACOX1, ACOX2, ACP3, ACP4, ACSL1, ACSM3, ADAM7, ADAMTS13, ADAMTS20, ADAT3, ADCK2, ADGRD1, ADGRG6, ADGRL1, ADGRV1, ADH1C, ADI1, ADM2, ADPRHL1, ADRA2A, ADSS1, AFF3,
AGBL3, AGO3, AGO4, AHSA1, AIDA, AIF1L, AJM1, AK9, AKAP5, AKAP8L, AKR1A1, AKR1B10, AKR1C2, AKTIP, ALDH3A2, ALDH3B2, ALDH6A1, ALOX15, ALX4, ANGEL1, ANK1, ANK3, ANKH, ANKHD1, ANKRD11,
ANXA9, AOC3, AP1G1, AP3M2, APBB3, APH1B, APLP1, APOF, APPBP2, APPL2, AQP4, AREG, ARFGAP3, ARFGEF3, ARG2, ARHGAP19, ARHGAP35, ARHGAP44, ARHGAP45, ARHGAP6, ARHGAP9, ARHGDIG, ARHGEF26, ARHGEF9, ARMCX3,
ARNT2, ARRB1, ARSD, ARSG, ARX, ASAH1, ASPHD1, ASPNAT, ASPSCR1, ASRGL1, ASS1, ASTN2, ATF3, ATMIN, ATN1, ATOSA, ATP10A, ATP11A, ATP1B1, ATP5F1A, ATP6V0E2, ATP7A, ATP9A, ATPAF1, ATPSCKMT,
AUH, AXIN2, B3GALT6, B3GALT9, B4GALNT1, BAIAP3, BAMBI, BANK1, BARD1, BBS4, BCHE, BCL11B, BCL6, BCL9, BEX2, BHLHA15, BICDL1, BICRAL, BKGD, BLTP3A, BLVRB, BMPR1B, BNIP3, BORCS7, BRAF,
BRD3, BRD8, BSCL2, BSPRY, BTF3L4, BTG1, C11orf71, C12orf57, C12orf76, C13orf46, C1orf115, C1orf198, C1orf210, C20orf96, C21orf58, C22orf15, C2CD4D, C4orf54, C9orf43, CAB39L, CABLES1, CABLES2, CACFD1, CACNA1H, CADPS2,
CAMK1, CAMK2B, CAPN13, CAPN5, CARMIL3, CASTOR2, CASZ1, CBFA2T2, CBLN2, CBR3, CBX2, CBX4, CBX5, CBX6, CBX7, CBX8, CCDC106, CCDC117, CCDC125, CCDC136, CCDC149, CCDC154, CCDC34, CCDC85A, CCNG1,
CCNH, CCNI, CCNT1, CDADC1, CDC25C, CDH26, CDK19, CDK20, CDKN1B, CDKN2C, CDYL2, CEBPA, CEBPG, CEL, CENPN, CENPX, CEP20, CERS4, CFAP263, CFAP410, CFAP68, CFAP99, CGNL1, CHD3, CHD6,
CHKA, CHPT1, CHRNA2, CHRNA4, CILK1, CIPC, CIRBP, CISD3, CKB, CLCC1, CLCN3, CLCN4, CLDN15, CLDN23, CLDN3, CLDN4, CLDN8, CLDND2, CLEC11A, CLEC3B, CLK3, CLN3, CLN5, CLN8, CLU,
CMBL, CMTM4, CNDP2, CNKSR3, CNNM2, CNNM3, CNOT1, CNST, CNTN4, CNTN5, CNTNAP4, COA5, COBL, COL26A1, COL6A1, COQ7, COQ8A, COQ8B, COX18, CPE, CPEB2, CPEB3, CPEB4, CPLX1, CPNE3,
CPNE7, CPT2, CRACD, CRACR2B, CRAT, CRB3, CREB3L4, CREBL2, CRELD1, CRYL1, CSAG1, CSAG2, CSAG3, CSMD1, CSPG5, CTAGE8, CTBP1, CTBS, CTNNA2, CTSF, CUX1, CXXC5, CYB561, CYB5A, CYB5D2,
CYB5R5, CYFIP2, CYP2C19, CYP2U1, CYP39A1, CYP4F11, CYREN, D2HGDH, DBNDD1, DBT, DCAF6, DCAF8, DCTN4, DCXR, DDAH1, DDC, DDIT3, DDO, DDR2, DDX53, DEAF1, DEFB132, DEGS1, DENND11, DENND1C,
DENND6B, DEPTOR, DGAT2, DGCR6L, DGKQ, DHFR, DHRS2, DHRS7, DIDO1, DIO3, DIP2C, DIPK1B, DIRAS1, DISP1, DLC1, DMBX1, DNAH1, DNAH10, DNAH5, DNAH8, DNAJA1, DNAJB4, DNAJC22, DNAL4, DNASE1,
DNASE2B, DNMT3A, DOCK3, DPP7, DRC4, DRC9, DSEL, DTWD2, DUSP16, DUSP3, DUSP8, DYNLT2, DYRK1B, E2F1, EARS2, EBF3, ECH1, ECHDC2, ECHS1, ECI1, ECI2, EDA, EEF1A2, EEIG1, EEPD1,
EFCAB12, EFCC1, EFNA1, EFNA5, EGF, EGLN3, EID1, EIF2AK1, EIF4B, EIF4EBP2, ELF3, ELF5, ELOVL2, ELOVL5, ELOVL7, EMID1, EML1, EN2, ENDOD1, ENHO, ENO3, ENPP1, ENTPD2, ENTREP2, EPB41,
EPB41L1, EPB41L4B, EPC1, EPHA3, EPHA6, EPHA7, EPHB3, EPHX1, EPHX2, EPOR, EPPK1, ERBB3, ERGIC1, ERMARD, ERN1, ETFA, ETFB, ETV1, F5, F8, FA2H, FAAP20, FADS2, FAF2, FAM110A,
FAM120AOS, FAM120C, FAM13A, FAM13B, FAM162A, FAM174B, FAM184A, FAM219B, FAM229A, FAM234B, FAM43A, FAM8A1, FAN1, FASTK, FAXDC2, FBF1, FBXL17, FBXL20, FBXO10, FBXO28, FBXW4, FCGBP, FCSK, FECH, FGFRL1,
FHIP1B, FHIP2A, FLCN, FLOT1, FLRT1, FLVCR1, FMC1-LUC7L2, FNDC10, FOLH1, FOXA1, FOXD4L6, FOXH1, FOXN3, FOXN4, FOXRED1, FOXRED2, FRMPD1, FRY, FSCN2, FTCDNL1, FYRD1, GAA, GABARAP, GABARAPL1, GABARAPL2,
GABPB2, GABRA3, GABRB3, GADD45G, GAGE12F, GAGE12G, GAGE13, GAGE2E, GAL3ST3, GALT, GAMT, GARNL3, GARRE1, GARS1, GASK1B, GATA2, GATD3, GBA2, GCAT, GCG, GCLM, GCNT2, GCSH, GDF15, GDF9,
GFM2, GGCT, GGT7, GHITM, GIMAP6, GJB1, GK, GKAP1, GLB1L2, GLIPR2, GLYAT, GLYATL2, GNAZ, GNS, GOLGA1, GOLGA6C, GOLM1, GOLM2, GOLPH3L, GOSR1, GPC3, GPNMB, GPR137, GPR137C, GPR158,
GPRASP1, GPRASP2, GPRIN1, GPT2, GRB10, GREB1, GREB1L, GRIN3A, GRINA, GRK1, GRPEL2, GSE1, GSR, GSTA1, GSTA2, GSTT1, GTF2E1, GTF2H2, GTF3C6, GUCY1A1, GUCY1A2, GULP1, GVQW3, GYG2, H1-2,
H2AC6, H2BC12, H2BC15, H2BC21, H2BC26, H3C7, H4C15, HACD3, HAGH, HBP1, HCN2, HDAC10, HDAC6, HDHD3, HECTD4, HELZ, HEPH, HERC3, HES6, HEXD, HGD, HID1, HINT2, HINT3, HIPK2,
HLA-DMB, HLCS, HLTF, HMG20B, HMGCS2, HMOX1, HOGA1, HOMER2, HOOK2, HOXB13, HOXC12, HPCAL4, HPN, HPR, HRNR, HSD17B4, HSD3B7, HSPA4, HSPB8, HSPD1, HSPH1, HTR2C, IARS1, IBA57, ICA1,
ICOSLG, ID2, IDH1, IDH2, IDUA, IFT27, IGF1, IGF2R, IGSF9B, IL17RC, IL18BP, IL1R1, IL6R, IMPA2, INCA1, ING4, INPP5A, INPP5J, INSR, INTS3, IP6K2, IQANK1, IQCE, IQCN, IQGAP2,
IQSEC1, IQSEC2, IRF2BPL, ISG15, ISX, ITFG1, IVD, IYD, JAKMIP3, JMJD8, KANSL1, KAT2A, KAT6B, KBTBD7, KCNAB2, KCNC3, KCND3, KCNG3, KCNH8, KCNN2, KCNQ1, KCNQ2, KCTD20, KCTD6, KDM4B,
KDM6A, KDM6B, KIAA0232, KIAA0319L, KIAA0513, KIAA1549, KIAA1958, KIF1A, KIF1B, KIF5C, KLF9, KLHDC7B, KLHDC9, KLHL1, KLHL11, KLHL12, KLHL17, KLHL24, KLHL26, KLHL27, KLHL35, KLK15, KLK2, KLK4, KLKB1,
KMT2C, KMT5C, KNG1, KRTCAP3, LAP3, LDHD, LDLR, LENG9, LGI2, LHX2, LIMCH1, LIN7A, LINGO4, LMF1, LMLN, LMNB2, LMTK1, LOC102724560, LONP2, LPCAT3, LPIN2, LRBA, LRFN1, LRIG1, LRP3,
LRRC20, LRRC26, LRRC37A2, LRRC37A3, LRRC4C, LRRC51, LRRC56, LRRC9, LTAP1, LTF, LUZP2, LYNX1, MACIR, MAFB, MAFG, MAGEA1, MAGEA10, MAGEA12, MAGEA3, MAGEA4, MAGEA6, MAGEC1, MAGEF1, MAGT1, MAML3,
MAN2A2, MANEAL, MAOA, MAP1B, MAP2K6, MAPK15, MAPK8IP1, MAPK8IP2, MAPK9, MAPRE3, MAPT, MARCKSL1, MARVELD2, MAST3, MAT1A, MAZ, MB, MBOAT2, MC1R, MCCC1, MCCC2, MDM2, MDM4, MEAF6, MED28,
MERTK, METTL16, MFAP3L, MFSD11, MGRN1, MIA3, MICU1, MIMS2, MLEC, MLLT1, MLPH, MLXIPL, MMP1, MMP12, MMP24, MOAP1, MOCOS, MOGAT2, MORN1, MPC2, MPND, MPP2, MPP3, MPV17L, MPZL3,
MRNIP, MRPL18, MSI2, MSL3B, MSX1, MTARC1, MTARC2, MTERF4, MTFR1, MTHFD2, MTHFR, MTMR9, MVB12B, MXD4, MXRA8, MYBPC1, MYH14, MYL5, MYLIP, MYO15B, MYO6, MYRIP, MZB1, MZF1, NAAA,
NAALADL2, NACC2, NADK, NAGLU, NAP1L2, NBEA, NBPF11, NBR1, NCOA1, NCOA2, NCOA7, NCOR1, NDRG2, NDUFAF6, NDUFB4, NDUFS1, NEBL, NECAB3, NECAP1, NEIL2, NEK9, NEO1, NETO1, NEU4, NEURL4,
NFIX, NFX1, NGEF, NHERF2, NINJ1, NIPSNAP1, NIPSNAP3A, NKIRAS2, NKX3-1, NKX3-2, NKX6-1, NLRP4, NOXA1, NPB, NPDC1, NPEPPS, NPR2, NPTXR, NQO2, NREP, NRN1, NRSN2, NSF, NT5C2, NT5M,
NTPCR, NUDT16, NUDT19, NUDT8, NUP210, NUP93, NUPR1, NUSAP1, NVL, NXF2, NXF2B, NXPH4, OAZ3, OLFM2, OMA1, ONECUT2, OR5B2, OR8G5, OSBP, OSBPL5, OSGIN1, OTUD7B, OTULIN, OXSM, P4HTM,
PABPC1, PACSIN1, PAGE1, PAIP2B, PAK4, PANX2, PARP1, PARP10, PARPBP, PAX1, PCBD2, PCCB, PCDH11X, PCDHB13, PCDHB16, PCDHB5, PCDHB8, PCDHGA5, PCDHGB1, PCDHGB2, PCGF3, PCK2, PCMTD2, PCNX2, PCSK6,
PCYOX1L, PDCD4, PDE10A, PDE3B, PDE9A, PDHB, PDHX, PDK2, PDK3, PDSS2, PDXDC1, PDXP, PEBP1, PEBP4, PELO, PER3, PERCC1, PEX10, PEX7, PFKFB2, PFKM, PGC, PGPEP1, PHAF1, PHF12,
PHF8, PHGDH, PHKB, PHKG2, PHYH, PIERCE1, PIGM, PIGP, PIK3AP1, PIK3C2B, PIK3R3, PIR, PKD1, PKDCC, PKIB, PKN1, PKNOX1, PKNOX2, PLA1A, PLA2G2A, PLA2G4F, PLA2G6, PLCB4, PLEKHA6, PLEKHB1,
PLEKHH1, PLEKHH3, PLPP1, PLPP5, PLPP6, PLPPR2, PLXNB3, PM20D1, PMEL, PMPCB, PNPLA7, PNPO, PODXL, PODXL2, POTEC, POTEI, PPCS, PPFIA2, PPFIA3, PPFIBP2, PPM1D, PPM1E, PPM1H, PPM1M, PPP1R15B,
PPP1R3E, PPP1R9A, PPP2R2C, PPP3CA, PRAC1, PRAC2, PRAME, PRDX2, PRDX3, PRDX5, PRKACB, PRKAR2B, PRKD1, PRPF38A, PRPS1L1, PRR15L, PRRT1B, PRUNE2, PSAT1, PSKH1, PSMD10, PSPN, PTCH1, PTGES3, PTGFR,
PTGR1, PTGR2, PTOV1, PTP4A3, PTPRJ, PTPRS, PWWP3A, PYCR1, R3HDM2, RAB17, RAB24, RAB26, RAB2B, RAB39B, RAB3A, RAB3B, RAB3IL1, RAB6B, RAB6C, RAB6D, RABGAP1, RAD51C, RALGPS1, RAMP1, RASEF,
RASSF3, RBBP4, RBL2, RBM23, RBM24, RBM47, RBM48, RBM5, RCBTB1, RCHY1, RCN3, RDH11, RDM1, REEP6, RELN, REPIN1, REPS2, RETREG1, REXO5, RFPL2, RFX5, RGPD6, RGS9BP, RHOU, RHPN1,
RHPN2, RIMKLA, RIMS1, RIPOR2, RIT2, RLN1, RMND5A, RNASET2, RNF103, RNF11, RNF130, RNF138, RNF146, RNF157, RNF187, RNF208, RNF213, RNF24, RNFT2, ROGDI, ROPN1L, RORC, RPAIN, RPH3AL, RPN2,
RPS27L, RPS6KA5, RPS6KA6, RPS6KL1, RRAGD, RTL6, RTN1, RTN3, RTN4RL2, RUSF1, RWDD2A, SALL2, SAMD15, SAMHD1, SAPCD2, SAR1B, SARAF, SARM1, SASH1, SAXO5, SCAND1, SCARB2, SCMH1, SCML2, SCNN1D,
SDC3, SDR39U1, SDSL, SEC11C, SEC22C, SEL1L3, SELENBP1, SELENOM, SELENOP, SEMA6A, SEPHS2, SEPTIN3, SEPTIN5, SERINC3, SERINC5, SERP1, SERPIND1, SESN1, SESN2, SETD5, SETD7, SEZ6, SEZ6L2, SFTPA2, SGK3,
SGSH, SH3BP2, SH3GLB2, SHBG, SHISA4, SHROOM3, SHTN1, SIAE, SIDT2, SLC11A2, SLC12A7, SLC16A10, SLC16A6, SLC19A2, SLC22A10, SLC22A17, SLC22A2, SLC22A23, SLC22A3, SLC22A31, SLC22A5, SLC25A16, SLC25A23, SLC25A25, SLC25A33,
SLC25A35, SLC25A4, SLC25A42, SLC25A45, SLC26A1, SLC26A11, SLC29A4, SLC2A11, SLC2A12, SLC30A4, SLC31A1, SLC33A1, SLC34A3, SLC35E2B, SLC37A4, SLC39A9, SLC43A1, SLC44A4, SLC45A3, SLC46A1, SLC49A3, SLC4A4, SLC50A1, SLC6A9, SLC7A11,
SLC9A2, SLC9D1, SLCO4A1, SLITRK3, SLPI, SMAD6, SMAD9, SMCO4, SMIM10L1, SMIM14, SMKR1, SMPD1, SMPDL3A, SMPDL3B, SNAI1, SNAP29, SNRPN, SNTA1, SNTB2, SNX19, SOAT1, SORBS1, SORBS2, SORD, SOWAHB,
SOX12, SOX8, SP8, SPATA13, SPATA20, SPATA25, SPATC1L, SPECC1L, SPG11, SPG21, SPIDR, SPMIP1, SPOCK2, SPON2, SPOP, SPPL2B, SPRYD4, SQSTM1, SRD5A3, SRR, SRSF8, SRXN1, SS18L1, SSBP3, SSTR5,
ST13, ST3GAL1, ST6GALNAC1, STC2, STEAP1, STEAP2, STK32C, STK33, STK36, STK39, STK40, STPG3, STRADB, STS, STUM, STX3, STXBP5L, STYXL2, SUGP2, SUOX, SURF1, SVIP, SYBU, SYCE3, SYNE4,
SYNGR2, SYNM, SYNRG, TACC2, TACR1, TAF7, TAMALIN, TANC1, TARS3, TBC1D10C, TBC1D17, TBC1D30, TBC1D3L, TBCEL, TBL1X, TBX10, TBX15, TBX3, TBXAS1, TCAF1, TCEA2, TCP1, TCTA, TCTN1, TENM1,
TERF2IP, TERT, TFDP2, TFPI, THEM4, THEM6, THNSL2, THRSP, THTPA, TIGD1, TIGD6, TIMMDC1, TIMP2, TKFC, TLCD4, TLE2, TLE3, TM7SF2, TMC1, TMC4, TMEFF2, TMEM106C, TMEM125, TMEM129, TMEM135,
TMEM140, TMEM144, TMEM163, TMEM179, TMEM184A, TMEM230, TMEM254, TMEM268, TMEM59L, TMEM63C, TMEM8B, TMEM9, TMEM97, TMOD1, TMPRSS13, TMPRSS2, TMPRSS4, TMPRSS6, TMSB15B, TMT1A, TMTC2, TMTC4, TNFRSF10D, TNFSF13, TNRC6C,
TOM1, TOX4, TP53, TP53INP1, TP53INP2, TPD52, TREX1, TRIM24, TRIM36, TRIM4, TRIM49D2, TRIM52, TRIM68, TRIM69, TRIM73, TRPM2, TRPM8, TRPV6, TSC1, TSHZ1, TSPAN13, TSPAN33, TSPAN8, TSPEAR, TSPYL2,
TSPYL4, TTC39A, TTC39B, TTR, TUB, TUBB4A, TXNRD1, TXNRD2, UBE2B, UBE2D4, UBE2E2, UBE4B, UBFD1, UBN2, UBXN8, UGDH, UGT2B11, UGT2B15, UGT2B17, UGT2B28, ULBP1, ULK1, ULK3, UMODL1, UNC119B,
UNC13B, UNC5A, UNKL, UPK3A, UQCRC2, USP13, USP30, USP54, USP9Y, UVSSA, VASH2, VASN, VCX, VCY1B, VEGFD, VHL, VPS37A, VSIG10L, VSIG2, WASF3, WBP2, WDR72, WDR90, WHRN, WNK2,
WSB2, WTAP, WWC3, XAGE1A, XPC, XPNPEP3, XPOT, YIPF6, YPEL2, ZBBX, ZBED3, ZBTB10, ZBTB16, ZBTB37, ZBTB42, ZBTB5, ZBTB7B, ZC3HAV1, ZCCHC2, ZCCHC24, ZDHHC11, ZDHHC11B, ZDHHC23, ZDHHC4, ZFAND5,
ZFHX3, ZFP69B, ZFTRAF1, ZG16B, ZIC2, ZIC5, ZIK1, ZIM2, ZIM3, ZKSCAN2, ZNF132, ZNF143, ZNF213, ZNF217, ZNF232, ZNF239, ZNF24, ZNF263, ZNF266, ZNF287, ZNF3, ZNF32, ZNF320, ZNF333, ZNF382,
ZNF419, ZNF426, ZNF429, ZNF44, ZNF528, ZNF606, ZNF621, ZNF623, ZNF648, ZNF652, ZNF664, ZNF714, ZNF746, ZNF747, ZNF75D, ZNF772, ZNF776, ZNF778, ZNF791, ZNF844, ZNF852, ZNF862, ZNF875, ZSCAN2, ZSWIM1

Down-regulated or lower (1012):
SPRED2, S1PR1, MELTF, FARP1, NCOA3, LRRC8A, NRG1, CAVIN2, TRIP10, MVD, CLPTM1, IL24, ARPC1B, NYNRIN, TRIM6-TRIM34, LRIG3, SMAGP, FST, RBM3, COL4A6, PDE4DIP, SORCS2, GINS3, EPHB2, NT5DC3,
SLC35C1, INPP1, BCL9L, CRIM1, FAT1, SLC25A12, AHR, NECTIN1, CTSC, DMKN, PROCR, PLAUR, MED25, UTP6, NIPAL1, PRMT2IP, BMP2, UBA2, EXOC2, CACUL1, TAX1BP3, SH3BGRL3, ZC3H4, SPSB1, GSTK1,
S100A7, SLC16A9, EPB41L2, AJUBA, TMEM40, AHNAK, CTDSPL, AMPD3, ZYX, KRT7, FKBP1B, SPRY4, C6orf47, FBN2, FRMD4B, PTK2, PXDN, PITPNM3, STK10, RASGRF2, VGLL1, ZNF469, AFDN, HES2, IL17RE,
ERVMER34-1, ETHE1, SH3TC2, AMIGO2, PABPC4, SLC37A2, DOCK9, MYO18A, APAF1, HNRNPUL1, PXYLP1, MAST4, SDR42E1, LTBP3, DGKA, LIPG, TEAD4, GJA5, TMCC3, RHOBTB2, EIF6, TLE4, ZBTB4, STPG1, OBSL1,
LRRC59, CEMIP2, TSPYL5, WDFY2, BACE2, SLC16A5, SWAP70, PLAGL1, ARHGEF10, GPSM3, TGFB1, MPG, TRIM7, FOSL1, LZTS1, ASB2, OPN3, RELB, DLGAP4, UBTD1, SLC23A1, MAP4K4, CCDC71L, TMEM265, CWF19L1,
SLC2A1, TOR1B, GSN, SPRY2, AOX1, PPP1R13L, EMP1, DIMT1, LDLR, S100A11, WWC2, ITGB5, PRICKLE2, OXSR1, RTKN, INAVA, DSC3, ALDH1A1, EPHB4, PFN2, NPC2, CAP1, SERTAD2, COL12A1, RAB31,
TMEM43, LOC102724428, HOXD4, PDCD1LG2, TRAK1, KCNH8, SF3A3, CSF3, TBC1D8, NME4, SCD, LYPD3, POLR1G, HEG1, NIPAL3, CERCAM, VIM, JAK1, MRTO4, GIMAP8, IGF2, TTPAL, TNFRSF12A, SYNPO, PID1,
AXL, STARD5, MUC16, HOXB8, MCC, CLIC3, DPYSL2, ADGRF1, RRM2, ZNF311, RIOX1, APOL1, CXorf38, PINX1, ESYT2, PTPN14, PKMYT1, BRD9, PRAG1, DNAJA4, ATOSB, KLF7, PTAFR, SLC20A2, DUSP5,
SMAD3, DDIT4, STK24, MCL1, TMEM92, KDSR, SOX15, NCK2, GOLGA7B, GALNT14, PDLIM7, ZNF503, OGFOD1, PYGL, DDX39B, TIRAP, SH3BP1, CACNB1, GRHL3, ZNF750, SLC39A13, MAP3K6, GLRX3, SERINC2, EXOC6B,
PHF5A, CHRNB1, ARMCX2, SEMA4B, TSPAN5, YWHAB, PARVA, HOMER3, IGSF3, TACSTD2, M6PR, S100A10, KIFC3, SH3KBP1, ERC2, SLC35D1, AKNA, POLR1E, KRABD1, MICALL1, ETS1, LIMA1, ARFRP1, OSMR, NCEH1,
RGS19, EPDR1, ANO1, XDH, ABHD17C, FXYD3, FDPS, TM4SF1, CCND2, RGS12, MICA, KDM1A, PLP2, NIBAN1, RRP1B, CGAS, HOOK2, SOX9, TEX10, MYO1E, UGCG, RIBC2, BCAR3, PCOLCE2, SEMA3F,
JUN, SH3PXD2A, METAP1, NTM, ENC1, LRRK1, MFAP5, PUS1, INSYN2B, CTTN, FERMT1, ZBTB47, GDF5, HOXB7, TCF7L1, XRN2, HNRNPK, PKN1, KLK9, SLC6A11, MAPRE1, CORO1C, NPTN, LRFN4, CORO1A,
LYN, GADD45A, MMP28, YBX3, TTL, CLSTN1, MFSD2A, EOMES, FSTL3, ERO1A, LPAR1, GSTO1, ZFP36L2, HMGA2, ANKLE2, SLC14A1, ALDH7A1, PANX1, BFAR, MEST, KIF13A, CNN2, ERLIN1, LTBP1, PLEKHG5,
TFDP1, PHYHIPL, BHLHE40, ALS2CL, LGALS3, ETS2, PISD, EREG, EXTL3, PER1, ARL4D, DOCK5, HAS2, ARPC2, PEG10, NXN, TNFSF9, JAG2, SERPINB5, ENTPD7, ANTXR1, DUSP7, ITM2B, DYNLT1, NIP7,
PTPRK, MAPK1IP1L, EPAS1, HNRNPC, PRKCQ, THSD4, TMEM51, LRCH1, PPP4R1, ITGA3, HMGN4, CRYBG1, FHL2, TGIF1, TFCP2, HPSE, HMGA1, PFKFB3, GNA15, IRF2, KLK10, VANGL1, HOXD9, UXS1, MARK4,
TENM2, THBD, SOAT2, C2CD2, ELF4, TRAPPC12, CRIP2, FKBP9, CDCA4, DUSP11, CDR2, C3, SMIM43, LASP1, SRGAP1, ADIPOR2, ADH5, CCDC9B, TANC2, SQLE, MKNK1, COTL1, EFHD2, GSTO2, MAP7D1,
LAMA5, SDC1, DHX33, FOXE1, WLS, SEC14L3, TFAP2A, TCOF1, ITGA2, TPRG1, S100A13, NFKB1, AP3S1, G3BP1, MTHFD1L, SLC31A2, SNX33, SERPINB13, TP63, ROBO1, CA12, TMEM50A, ASB13, EML2, TTC7A,
VSIR, NAGS, EFEMP1, TRIO, MAGEH1, CXCL8, ARHGAP25, CCND1, CPVL, AKAP12, ADM, GEMIN5, CLIP2, PPFIBP1, ARHGEF3, PLCH2, NFKBIZ, TMBIM1, PNPLA3, DSPP, PLPBP, HLA-A, NSG1, SIAH2, STAT6,
NIPAL4, UNC13D, CDCA7, FXYD5, TNFAIP3, ZPR1, PPP1R18, KIAA0040, ITGA6, PTX3, MYC, CSF2, ANXA4, ZNF365, TAPBP, MICAL2, MSN, FAM110C, ANGPTL4, FYN, NPAS2, WNT5B, FOXC2, KCNK6, GNE,
PPP1R14C, CDA, DTX4, LGALS3BP, MT2A, NOC4L, TRNP1, RAP1GDS1, APP, GJD3, FNDC3B, CORO2B, OAT, CISH, LONP1, S100A14, ADAMTS14, NEDD9, MEMO1, AVPI1, NOP16, PARD3, PRPF4, ECE1, PARP8,
EPS8L1, AGFG1, TIMP3, FGFBP1, BEND3, FUCA2, RRS1, PABPC4L, PLEKHA2, MALL, KANK4, FHOD1, RBFOX2, FSCN1, IFNGR2, EPHA1, PRR15, TNFRSF21, LOC102724023, AFAP1L1, KLF6, CALB2, LARGE2, PAX8, SNX7,
COL18A1, KCNK1, JADE2, MYO5B, FNDC4, LAMB1, IFITM2, BICD2, USB1, CD24, TPM2, PALM2AKAP2, CDK18, LHX1, FSTL1, LAPTM4B, DUSP4, GLUL, CHST11, DUOXA1, DLL1, COL7A1, TINAGL1, CALM1, GPX7,
LIX1L, TM7SF3, PERP, RRAS2, PLAT, HNRNPM, SLC38A1, GSDME, EIF2AK4, HAS3, IKBKE, CYGB, KRT76, ZNF185, LGALS1, SPATS2L, ARHGEF7, PDPN, PNO1, KRTAP2-3, COL4A1, MXRA7, GLIS2, DSE, FTSJ1,
TIPE1, ZNF219, SMARCC1, DAB2IP, VASP, CLDN11, ZNF655, ARHGEF28, IER3, PLK2, CSNK1E, PLCB3, MMP1, PGM1, TAGLN2, SDC4, MYOF, CDCP1, CSRP2, FOS, PLLP, KCTD1, CELSR1, ANKRD65, SERPINF1,
SMARCD1, PSMD5, TUSC3, SLC20A1, ABRACL, KLF13, OSBPL10, ARL4C, STK4, TCN1, IRF2BP2, CAVIN3, ACSF2, BLCAP, ASAP2, RALB, PRICKLE1, PMM2, STAT4, PALLD, EXT1, ACOT9, KAZN, STON2, EMC1,
RTTN, PDIA6, LURAP1L, TXNDC5, HTRA1, PAMR1, S100A3, PAFAH1B2, TNFRSF14, HOXB4, SH3RF2, DUSP6, SORL1, AOPEP, ZDHHC8, AREG, NRBP2, KLK6, TMEM154, CDC50B, KLHL5, FOXQ1, ARMCX1, KPNA7, SEMA7A,
SLC75A1, PGAP4, PCDH18, CMIP, BMAL2, HNRNPAB, ERMP1, ADAM8, C1QTNF6, RABGEF1, DEF6, MOB3B, PNMA1, RRP36, SORBS3, FBXL19, CTNNBL1, ZNF629, AP1S3, LMBR1, HBEGF, AKR1B1, NNT, STK17A, CD59,
ERCC1, SMYD2, PRNP, CCDC3, ACOT7, WWTR1, NELFE, PHLDB1, MACF1, CDCA7L, NUP37, IFFO2, FRMD4A, CEBPD, MTSS1, RBM28, IRS1, SCRN1, PLSCR3, SLC25A43, SLC2A9, SRPX2, TPM4, RBMX, GNL1,
CLDN1, IFITM3, BDKRB2, LAMP1, ARHGDIB, IGFBP7, VAMP3, ZNF697, CXCL1, PRSS23, SERPINA1, WRAP53, PKP2, STING1, IL7R, ADGRF4, CEP15, MOGS, PWP1, TMSB4X, PVR, MAP3K20, CYTH3, PLIN2, CD274,
EIF5AL1, KCNQ3, MREG, ERRFI1, SDCBP2, SLC16A2, UBXN10, AKR1E2, RUNX1, JAG1, ENTPD3, YWHAQ, DYRK3, FOXL2, SMOX, RHCG, SRSF4, ADGRA3, RAP2B, CDC42EP1, QPCT, FYB1, KLC3, GSDMD, RAB38,
CA10, SOX21, LMNA, WNT9A, CTNNB1, PITPNB, IRF6, LPCAT4, BIN3, SVIL, RIN1, OCIAD2, TRAM2, GRAMD2A, STARD13, NAGK, BAK1, PADI1, RPS6KA4, PDGFA, CCDC61, SSH1, SH2B3, TSPAN6, SLC15A4,
PPP3CA, TCF20, GPR87, AVEN, TWIST2, RIN2, FMNL3, CYP2S1, ABCC3, SPTBN1, TIPARP, MCMBP, TGFA, TGIF2, SQOR, TRIM22, PTHLH, KCTD10, COL22A1, INA, GPRC5A, PRXL2C, HOXB6, CCN2, KCNN4,
SOCS2, HOXD13, FUS, EGFR, SPRR2E, DESI2, EBNA1BP2, IER5, RILPL2, SCD5, MMP10, GNAI2, SERPINB3, KRT16, HS3ST1, TRIP6, ANXA2, ADGRE5, TRIP12, AMOTL2, PCDH7, AGRN, CCNJ, PHF19, CEACAM6,
FCHSD1, DMRTA1, SERPINH1, CMTM7, AFAP1L2, CERK, KRT9, SGK1, TPST2, OPTN, IGF2BP2, LUZP1, GPC1, THG1L, ETNK2, MFAP2, ST6GAL1, DKK1, GAS6, PRDM8, PORCN, MYO10, FRMD6, PDLIM1, IL1RAP,
FKBP5, SNX9, FGFR2, CAPN2, MRPS10, ZBED2, LDHA, NHSL1, CAPN14, COL16A1, RFTN1, CHST15, SLC35F2, NSUN2, TGOLN2, CAVIN1, EVC2, ATF6B, CNN3, MYCBP2, STAMBP, PACSIN3, EZR, PM20D2, BMP1,
MSANTD3, HMG20A, HSPG2, TAGLN3, CD82, EHBP1L1, CTIF, PPP1R3C, APOBEC3C, SERPINB8, SERPINB7, DENND2B, SPARC, RTN4, SFSWAP, EFNB1, PCSK9, GPR161, GANC, CRYBG2, KRT81, SPHK1, SERPINE2, TSR1, ANTXR2,
AMOTL1, TRIM56, SP140L, MCAM, BCL11A, UHRF1, SOWAHC, S100A9, IGFBP6, G0S2, RARG, TICAM1, ETV4, FJX1, ZFP36L1, TSPAN4, CCBE1, LYPLA2, PRR5L, GRN, CYP24A1, PTGFRN, NAA40, CSTA, PLTP,
MFSD6, NECAP2, KCNJ15, MATN2, CPA6, PPL, SULF2, YWHAH, IQGAP1, XYLT1, PLCD3, PROSER2, KLF5, SLC12A4, IL33R, LAMA4, TOR4A, GNAL, MPZL2, IL4R, ARSJ, KLF12, CTSZ, DCBLD2, STK11IP,
MAPK13, PPIC, FGD1, REPS1, B3GNT2, DDR1, TRIM47, ERAP1, NCKAP5L, SYK, NLRP1, SLTM, PLEKHG2, ACD, RBMS2, PHLDA1, CDC42EP5, TMEM184B, VPS37B, CA2, VDR, REXO2, ALDH1A3, PRPF38B, ANO6,
HR, PLXNA1, HOXA9, SMTN, CXCL17, MST1R, MARVELD1, HLA-E, RIN3, SLC7A5, TGFBR2, RANGRF, MGAM, KANK1, RNASEH2A, CORO2A, ADCY7, YWHAZ, RRBP1, SLX9, HSPA5, DPY19L1, ERG, CRABP2, LCN2,
MYORG, TBC1D2, IL1B, TSPAN1, TSHZ3, GPR153, FCHSD2, EGR1, LAMA1, SOX7, GALNT2, ARHGEF17

Study: GSE48812
